# GSE202434,GSE202438 13 V 5 TALAZOPARIB HUMAN (part 2 of 2)

Organism: Homo sapiens
Source: Enrichr library RummaGEO DrugPerturbations 2025
Set type: genes differentially expressed after treatment with a drug or compound
Resource: https://rummageo.com/

Down-regulated or lower, continued:
ADIRF, ADM, ADORA2A, ADRA1B, AFAP1L2, AFDN, AGFG2, AGR2, AGTPBP1, AK6, AKAP12, AKIP1, AKIRIN1, AKT2, ALDH1A3, ALG13, ALG6, ALPG, ALS2, AMOTL2, ANAPC16, ANAPC7, ANK1, ANKDD1A, ANKLE2,
ANKRD13A, ANKRD33B, ANKRD44, ANKRD49, ANKS1B, ANLN, ANO1, ANPEP, ANTXR2, ANXA2, ANXA4, ANXA5, ANXA7, AP1S3, AP2A2, AP2B1, AP3S1, AP4M1, APLP2, APTX, ARF5, ARFGAP3, ARGLU1, ARHGAP19, ARHGAP24,
ARHGAP27, ARHGAP29, ARHGAP31, ARHGAP4, ARHGEF28, ARHGEF35, ARHGEF39, ARHGEF6, ARID3B, ARID5B, ARL3, ARL4A, ARL4C, ARL6IP1, ARL6IP4, ARL6IP6, ARMC1, ARMC8, ARPC1A, ARPC2, ARPC3, ARPC5, ARSI, ARSJ, ASAP1,
ASAP2, ASCC1, ASIC2, ASRGL1, ASXL1, ATF5, ATG10, ATG101, ATG12, ATG16L1, ATG5, ATG7, ATL3, ATOSB, ATP1B1, ATP2C1, ATP5MG, ATP5MK, ATP5PD, ATP6V0E1, ATP6V1E1, ATP8B3, ATP9B, ATPSCKMT, AUNIP,
B3GLCT, B3GNT5, B3GNT6, B3GNT7, B4GALNT1, B4GALT4, BAD, BAG2, BAIAP2L1, BANF1, BASP1, BCAP29, BCAP31, BCL10, BCL2A1, BCL2L1, BCL2L10, BCL7A, BEGAIN, BEND6, BET1L, BEX4, BICDL1, BICRAL, BIRC2,
BIRC3, BLOC1S1, BLOC1S5, BLTP3B, BLZF1, BMAL2, BMERB1, BMP6, BMPR1A, BNIP3, BORCS8, BPGM, BRD2, BTBD10, BTN2A1, BTNL9, BUB1, BUB3, BZW1, C10orf88, C11orf68, C12orf75, C19orf33, C1GALT1, C1orf226,
C1orf52, C1QTNF12, C2CD3, C2orf76, C6orf47, C6orf62, C6orf89, C8orf88, CA8, CABYR, CACHD1, CACNA1B, CACNA1H, CACNG7, CADM1, CADPS2, CALCOCO2, CALM2, CAND1, CANT1, CAPN11, CAPN2, CAPNS1, CAPZA2, CAPZB,
CARHSP1, CASD1, CASP3, CASP7, CAV1, CAV2, CAVIN1, CBLN2, CBX1, CBX5, CC2D1B, CCDC107, CCDC126, CCDC137, CCDC15, CCDC150, CCDC167, CCDC50, CCDC74A, CCDC8, CCDC90B, CCDC92, CCL2, CCM2L, CCN2,
CCN5, CCNDBP1, CCNJL, CCNL1, CCSER2, CCT2, CCZ1B, CD109, CD164, CD24, CD2BP2, CD47, CD59, CD63, CD68, CD70, CD82, CD83, CD9, CD99L2, CDC16, CDC42, CDC42SE2, CDC50A, CDCA5,
CDCA8, CDH15, CDH2, CDH24, CDK1, CDK19, CDK2, CDK2AP1, CDKL2, CDKN2AIP, CDKN2C, CDPF1, CDV3, CEBPG, CENPI, CENPL, CENPN, CENPO, CENPVL3, CENPW, CEP15, CEP20, CEP43, CEP55, CEP57L1,
CEP70, CEP83, CEP85, CES1, CFAP184, CFH, CGAS, CGN, CHDH, CHEK2, CHFR, CHIC1, CHMP2A, CHMP4B, CHMP4C, CHMP5, CHPT1, CHRNA10, CHST3, CHUK, CIB1, CIB2, CIMAP3, CIP2A, CITED2,
CKAP2L, CKB, CLDN1, CLDN7, CLIC1, CLIP1, CLIP3, CLK3, CLK4, CLMN, CLSPN, CLSTN1, CLTA, CLTB, CLU, CLVS2, CNDP2, CNKSR3, CNN1, CNN2, CNPY3, CNRIP1, COL11A1, COL21A1, COL5A2,
COL6A2, COLEC11, COMMD2, COMMD3, COMMD4, COPB1, COPB2, COPS5, COPS8, COPZ1, COQ10A, COQ10B, COQ2, COQ5, COQ7, CORO1C, COX17, COX20, COX6A1, COX6B1, COX6C, COX7A2, COX7A2L, COXFA4L3, CPEB1,
CPEB4, CPM, CPNE2, CPNE8, CPQ, CPT1A, CRABP2, CRACDL, CREB3L4, CRIM1, CRIP2, CRK, CRLF3, CRY1, CRYBG1, CSF1, CSGALNACT2, CSNK1A1, CSRNP2, CSRP1, CTAGE8, CTBS, CTNNAL1, CTNNBIP1, CTPS1,
CTR9, CTSH, CTSO, CTSV, CTTN, CUEDC1, CUL7, CUTC, CX3CL1, CXCL1, CYB5R2, CYB5R4, CYBC1, CYP1B1, CYP27C1, CYRIB, CYS1, CYSTM1, CYTH1, CZIB, DBI, DBNDD2, DBNL, DCBLD1, DCLK2,
DDAH1, DDAH2, DDIAS, DDX43, DDX59, DECR1, DEK, DENND2D, DENND3, DENND5A, DENND5B, DESI2, DGAT2, DHX32, DIAPH3, DIO3, DKK1, DKK3, DLGAP1, DLL3, DNA2, DNAH5, DNAJA1, DNAJB11, DNAJB2,
DNAJC8, DNAJC9, DNASE1L1, DOCK2, DPF2, DPH3, DPP3, DPY19L1, DRAP1, DRC10, DRC8, DRD1, DRD2, DRGX, DSC3, DSCAML1, DSN1, DSTN, DTD1, DTNB, DTNBP1, DUSP18, DUSP22, DUT, DYNC1I2,
DYNLL1, DYNLT1, DYNLT2B, DYRK1B, DZIP3, EBF3, EBI3, ECH1, ECHDC3, ECT2, EDARADD, EDN1, EED, EEF1AKMT2, EEF1E1, EEIG1, EEPD1, EFCAB8, EFEMP1, EFHC1, EGFLAM, EID2, EID2B, EIF2B1, EIF3K,
EIF4G2, EIF5A2, EIF6, ELAC1, ELF3, ELF4, ELFN1, ELMOD1, ELMOD3, ELOB, ELOC, ELOVL2, ELOVL5, EML1, EML6, ENDOD1, ENPP1, ENPP4, ENSA, EOGT, EOMES, EPB41L2, EPB41L4B, EPB41L5, EPC1,
EPHA2, EPHA5, EPS8L2, ERCC6L, ERMARD, ERRFI1, ERV3-1, ESRP2, ETS1, ETS2, EVA1B, EXO5, EXOC1, EXOC2, EXOC7, EXOSC1, EXOSC10, EZR, F11R, F2RL1, F8, F8A1, FAABTP, FAAP24, FADS2,
FAM111A, FAM111B, FAM114A1, FAM120B, FAM135A, FAM149B1, FAM174B, FAM204A, FAM229B, FAM241B, FAM24B, FAM43A, FAM50A, FAM76A, FANCG, FANCI, FANK1, FARP1, FASN, FBL, FBLN1, FBXO10, FBXO17, FBXO2, FBXO22,
FBXO27, FBXO44, FBXO5, FBXO6, FBXW11, FCGBP, FEZ2, FGD4, FGD6, FGFR1OP2, FHIP2A, FHL2, FICD, FIGN, FIGNL1, FKBP1B, FLOT1, FLVCR2, FMN2, FMNL3, FOSL1, FOXA2, FOXC2, FOXE1, FOXE3,
FRMD3, FRMD5, FRMD6, FRRS1L, FRS2, FUCA1, FUNDC1, FUNDC2, FYTTD1, GAB2, GABPB1, GADD45A, GADD45B, GALNS, GALNT1, GALNT15, GARIN2, GAS6, GATA5, GBP4, GCNT2, GDE1, GDF5, GDI1, GGCX,
GGH, GGPS1, GJB2, GJD3, GLIPR1, GLUL, GLYAT, GLYR1, GMNN, GNA12, GNA15, GNB1, GNB4, GNB5, GNE, GNG5, GNL1, GNPTAB, GPATCH1, GPR137, GPRC5A, GPRIN1, GPX4, GREB1L, GRHL3,
GRIN2A, GRIP2, GRK1, GRK3, GRK5, GSN, GSTM3, GSTT1, GTF2H5, GTF3A, GTF3C3, GTF3C6, GTPBP2, GYG1, H1-2, H2AC4, H2AC6, H2AZ2, H2BC12, H2BC4, H2BC5, H3-3B, H4C15, HABP4, HAPLN3,
HAS3, HAT1, HBS1L, HCFC1R1, HCFC2, HDAC1, HDAC2, HDAC9, HEBP2, HECTD2, HECW2, HERC4, HERPUD2, HES2, HFE, HFM1, HHIPL2, HIF1AN, HIKESHI, HJURP, HLA-E, HMGA2, HMGB2, HMGB3, HMGN2,
HMOX1, HMX2, HMX3, HNRNPF, HOMER3, HOXB13, HOXB4, HOXB5, HOXB6, HOXB8, HOXC10, HOXC11, HOXC12, HOXC13, HOXC6, HOXC9, HOXD4, HP1BP3, HS3ST6, HSBP1, HSBP1L1, HSF2BP, HSPA8, HTATIP2, HTATSF1,
HTR1B, HYLS1, ICA1L, ICE2, ICMT, ID1, ID3, ID4, IDH2, IER3, IFRD1, IFT22, IFT25, IFT27, IGSF3, IKBIP, IL11, IL11RA, IL13RA1, IL17RB, IL31RA, ILK, IMPA1, IMPACT, IMPG1,
INA, INHBB, INSYN1, INTS6L, INTS7, IPO9, IQCJ-SCHIP1, IQGAP1, IRAK2, IRF7, ISL2, ISYNA1, ITGA3, ITGAV, ITGB1, ITGB4, ITM2B, ITPRIP, ITPRIPL1, ITSN2, JAK1, JAM3, JHY, JRKL, JUN,
KANSL2, KAT2B, KAT5, KATNAL1, KBTBD2, KCMF1, KCNA2, KCNC4, KCNG3, KCNK15, KCNK6, KCNMA1, KCTD1, KCTD18, KCTD7, KIAA0232, KIAA0319L, KIF13A, KIF1A, KIF20B, KIF23, KIF24, KIF3C, KIF4A, KIFC1,
KIN, KIT, KLF6, KLF7, KLHL14, KLHL2, KLHL27, KLHL4, KLHL5, KNSTRN, KPNA1, KPNA5, KRABD4, KRR1, KRT15, KRT18, KRT19, KRT32, KRT8, KTN1, L1CAM, LACTB2, LAGE3, LAMC3, LAMTOR4,
LAPTM4A, LAYN, LCA5, LDHB, LEF1, LEPROT, LGALS1, LGALS8, LIMA1, LIMS2, LINGO1, LIPH, LLGL2, LMCD1, LMO7, LNX1, LOXL1, LPAR1, LPGAT1, LRFN5, LRIF1, LRIG3, LRP11, LRRC1, LRRC28,
LRRC46, LRRC71, LRRC8C, LSAMP, LSG1, LTB, LTBP3, LTV1, LUC7L3, LUZP1, LXN, LYNX1, LYRM2, LYST, LZIC, M6PR, MAD2L1BP, MALL, MALSU1, MALT1, MAN1A1, MANEA, MAP3K10, MAP3K14, MAP3K6,
MAP3K7, MAP4K2, MAPDA, MAPK11, MAPK6, MAPK8, MAPRE3, MARCHF8, MARVELD2, MATCAP2, MB21D2, MBD4, MBOAT1, MCM9, MCRIP1, MCTP1, MCTS1, MCUB, MCUR1, MDH1, MDK, MEA1, MECP2, MED13L, MED18,
MED19, MED29, MEDAG, MEF2C, MELK, METAP2, METTL9, MEX3B, MFAP2, MFAP3L, MFGE8, MFSD1, MGAT5B, MICAL1, MICAL2, MICB, MICOS10-NBL1, MICOS13, MID2, MIF4GD, MISP, MLF1, MMP1, MMP2, MMP25,
MORF4L1, MORF4L2, MOSPD1, MPC2, MPHOSPH9, MRPL15, MRPL18, MRPL20, MRPL21, MRPL41, MRPS10, MRPS11, MRPS16, MRPS34, MSRB1, MSRB3, MSX2, MTCH2, MTFR1L, MTFR2, MTHFR, MTM1, MTMR11, MTNAP1, MTRFR,
MUS81, MVP, MX2, MYADM, MYBL1, MYEF2, MYEOV, MYL12A, MYL12B, MYL6, MYL9, MYNN, MYO1E, MYO5A, MYO5C, MYO6, MYOF, MYPN, NABP1, NABP2, NAGK, NAGS, NALCN, NANOS1, NAP1L3,
NAP1L4, NAT8, NAV2, NBPF1, NCAPG2, NCEH1, NCKAP1, NCOA2, NCOA4, NDC80, NDUFA1, NDUFA12, NDUFA6, NDUFB2, NDUFB4, NDUFB5, NDUFB8, NEBL, NECAP1, NECAP2, NEDD4, NEGR1, NEK3, NELFE, NEMP1,
NEU3, NEURL3, NF2, NFKB2, NFKBIA, NFKBIB, NFKBIE, NFKBIL1, NFYA, NGEF, NGRN, NID1, NIPA1, NKAIN2, NKX6-2, NLRP2B, NME4, NMNAT1, NMRK1, NOG, NOL4, NPHP1, NPLOC4, NPR2, NPTX1,
NPTXR, NR2C1, NRBP1, NRIP3, NSDHL, NT5C2, NT5DC1, NT5E, NTAN1, NTN1, NTN4, NUAK1, NUCB2, NUDT1, NUDT19, NUDT2, NUP107, NUP153, NUP37, NUP98, NUPR1, NUSAP1, NXPE3, NXPH2, NXT2,
OARD1, OAZ2, OCLN, OCRL, ODF2L, OGFRL1, OIP5, ONECUT3, OPN3, OPRD1, OPTN, ORAI3, ORMDL2, OSBPL10, OSBPL11, OSGIN2, OSTM1, OXTR, PABIR2, PADI2, PAF1, PAFAH1B1, PANX1, PAQR7, PARK7,
PARP6, PBLD, PBX3, PCBP4, PCDH18, PCDHA12, PCDHB6, PCDHGA5, PCGF6, PCLAF, PCMT1, PCSK1N, PCYT1A, PCYT2, PDCD10, PDCD5, PDCD6, PDE10A, PDE3B, PDE5A, PDE6D, PDE7A, PDGFB, PDRG1, PDZD11,
PERP, PEX10, PEX2, PF4V1, PFDN5, PGCKA1, PGM3, PHACTR2, PHACTR4, PHF1, PHF10, PHF14, PHTF2, PHYH, PIAS1, PIGX, PIK3CB, PIK3R3, PIMREG, PIN4, PIP4K2C, PIP4P2, PITHD1, PITPNC1, PKIA,
PKIG, PLA2R1, PLAC8, PLAU, PLCE1, PLCXD1, PLEKHA1, PLEKHF1, PLEKHF2, PLEKHG2, PLEKHH2, PLK2, PLS3, PMEPA1, PMM1, PNMA2, POGLUT1, POGLUT3, POLA2, POLH, POLR1E, POLR2L, POMGNT1, POMP, PON2,
PON3, POPDC3, PPCDC, PPCS, PPFIA1, PPIC, PPL, PPM1E, PPP1R11, PPP1R14A, PPP1R1B, PPP1R8, PPP2R2B, PPP2R2C, PPP2R5A, PPP3CA, PPP4R1, PRADC1, PRAME, PRC1, PRDM11, PRDM16, PRDM8, PRDX5, PREX1,
PRIM2, PRKAB1, PRKACB, PRKAG1, PRKAG2, PRKD2, PROC, PRPS1L1, PRR13, PRSS22, PRSS23, PSENEN, PSMA4, PSMB1, PSMC4, PSMD1, PSMD10, PSMD13, PSMD8, PSTK, PTCHD3, PTGER4, PTK2, PTP4A2, PTPN20,
PTPN3, PTPN6, PTPRH, PTPRJ, PTPRS, PTRHD1, PTS, PTTG1IP, PXDC1, PXDN, PYCARD, PYGB, PYM1, QKI, QTGAL, RAB10, RAB11A, RAB1A, RAB1B, RAB23, RAB30, RAB31, RAB32, RAB39A, RAB5B,
RAB6B, RABGAP1L, RABIF, RACGAP1, RAD51D, RADX, RALB, RAMAC, RAN, RANBP9, RAP1B, RAP2A, RARS2, RASGEF1A, RASL11A, RASSF3, RASSF7, RBFA, RBM24, RBM3, RBM34, RBP7, RBX1, RCBTB2, RDX,
RECQL, REEP3, REEP5, RELB, RER1, RET, REXO2, RFLNB, RGL2, RGMB, RGS20, RHOBTB3, RHOC, RHOD, RHOG, RHOU, RHPN2, RIC8A, RIGI, RIMKLA, RIPK1, RIPK2, RIPK4, RIPPLY2, RMC1,
RMDN1, RNASEH2B, RNF103, RNF103-CHMP3, RNF115, RNF121, RNF128, RNF14, RNF141, RNF146, RNF150, RNF180, RNF181, RNF182, RNF19A, RNF19B, RNF25, RNF32, RNF34, RNF38, RNF5, RNF6, ROBO1, ROGDI, RPAP3,
RPF2, RPL39L, RPP21, RPS16, RPS20, RPS26, RRAGB, RRAS, RRM2, RRP36, RSU1, RTKN, RTKN2, RTL8B, RWDD1, S100A10, S100A2, S100A3, S100A4, S100A6, SAMD11, SAMD4A, SAMD4B, SAP30BP, SAXO6,
SAYSD1, SBDS, SCML2, SCO2, SCOC, SCRN1, SCYL2, SDC1, SDC2, SDC4, SDCBP, SDCBP2, SDHAF4, SDHB, SDK1, SEC14L1, SEC22A, SELENOM, SELENOT, SELENOV, SEMA3C, SEMA4B, SENP1, SENP5, SEPTIN10,
SEPTIN5, SEPTIN7, SERAC1, SERF1B, SERF2, SERINC1, SERPINB6, SERPINE1, SESTD1, SETD9, SFMBT1, SFRP1, SFT2D1, SFTPA2, SFXN5, SGCE, SGO2, SGPL1, SGSH, SH2D5, SH3BGRL, SH3BP4, SH3D19, SH3GLB1, SH3RF2,
SHH, SHISA4, SIGIRR, SIPA1L2, SIRAL1, SIRT1, SIRT2, SIRT5, SKIDA1, SLC10A3, SLC12A7, SLC15A4, SLC16A14, SLC16A2, SLC17A5, SLC1A4, SLC25A29, SLC25A35, SLC25A43, SLC26A11, SLC26A2, SLC29A1, SLC2A8, SLC30A4, SLC35A5,
SLC35B1, SLC35F3, SLC37A3, SLC38A1, SLC38A2, SLC38A4, SLC43A2, SLC47A1, SLC66A3, SLC6A17, SLC9A2, SLC9D1, SLF2, SLFN11, SLFN12, SLFN13, SMAD3, SMAD4, SMARCA1, SMIM14, SMIM29, SMPD2, SMUG1, SNAP23, SNAP91,
SNAPC5, SNF8, SNRNP40, SNRPC, SNX10, SNX11, SNX14, SNX24, SNX3, SNX7, SNX9, SOAT2, SOCS2, SOD2, SORBS1, SORBS2, SOX18, SOX21, SOX4, SP6, SPA17, SPAG1, SPAG5, SPAG9, SPATS2,
SPATS2L, SPCS2, SPDL1, SPECC1, SPINT2, SPOCK3, SPPL2A, SPRING1, SPSB1, SQOR, SRGAP1, SRSF10, SRSF2, SRSF7, SS18, SSH1, SSR4, SSX2IP, STAC, STAM2, STARD3NL, STAT3, STAT5A, STAT5B, STBD1,
STC2, STIL, STK17B, STK32B, STK38, STMN1, STN1, STX2, STX3, STX7, STYXL1, SUDS3, SULT4A1, SUPT5H, SUSD5, SVBP, SWAP70, SWI5, SYCE2, SYCP2, SYNE1, SYNJ2, SYNM, SYPL1, SYT9,
SYTL2, TACC2, TAF10, TAF12, TAF7, TAF9, TARBP2, TAX1BP1, TAX1BP3, TBC1D10A, TBC1D12, TBC1D15, TBC1D2B, TBC1D30, TBC1D32, TBC1D3G, TBC1D8, TBCB, TBK1, TBP, TBX1, TCEA1, TCEAL1, TCF19, TCF7L1,
TCP1, TCP11L1, TDG, TDRD5, TDRD7, TDRP, TES, TESMIN, TEX30, TFAP2A, TFB1M, TFG, TFPI2, TGIF1, THNSL2, THSD4, TIAL1, TIAM2, TIGD6, TIMELESS, TIMM10B, TIMM50, TIMM8A, TIMM8B, TIPRL,
TM2D3, TM4SF1, TM4SF18, TMBIM4, TMC7, TMCC1, TMCC2, TMEM106C, TMEM126A, TMEM126B, TMEM138, TMEM14A, TMEM14B, TMEM14C, TMEM18, TMEM219, TMEM254, TMEM258, TMEM26, TMEM278, TMEM41B, TMEM50A, TMEM62, TMEM63B, TMEM70,
TMEM87A, TMEM9B, TMLHE, TMPO, TMPRSS2, TMPRSS4, TNFRSF11A, TNNT1, TNS3, TOLLIP, TOM1L2, TOMM5, TOP2A, TP53BP1, TP53I11, TP53I13, TP53I3, TPM1, TPM3, TPRG1L, TPX2, TRAF1, TRAM1L1, TRAM2, TRIM16,
TRIM21, TRIM26, TRIM47, TRIM5, TRIM6-TRIM34, TRIM69, TRIOBP, TRIP12, TRIP4, TRNAU1AP, TRNP1, TRPC1, TRPT1, TSEN34, TSG101, TSLIG1, TSPAN13, TSPAN15, TSPAN18, TSPAN5, TSPYL5, TSTD1, TTC12, TTC14, TTC9B,
TTLL7, TUBA1A, TUBB, TUBB3, TUBB6, TUFT1, TVP23B, TWF1, TWIST2, TWSG1, TXNL4A, TXNRD1, TYMS, U2AF1L4, UACA, UBASH3B, UBC, UBE2A, UBE2Q2, UBE2T, UBE2Z, UBL4A, UBQLNL, UBTD1, UCP2,
UFC1, UFD1, UGCG, UGDH, UGGT2, ULK2, UMPS, UNC5C, UPF3B, UPK1B, UPK2, UPP1, USP12, USP43, USP48, UTP18, UTP6, UTRN, VAMP3, VAMP7, VAMP8, VBP1, VCF1, VCL, VCPIP1,
VEGFC, VEZT, VIM, VMA12, VMP1, VPS29, VPS35L, VPS72, VPS8, VRK2, VSIG10, VTA1, WASHC2C, WASHC3, WBP1L, WDR11, WDR45B, WDR62, WDR76, WEE1, WNT7B, WNT9A, WSB1, WSB2, WT1,
WTAP, WTIP, WWC2, WWP1, WWTR1, XKR7, XKR9, YAP1, YKT6, YPEL5, YWHAQ, ZBED5, ZBTB10, ZBTB24, ZBTB35, ZBTB5, ZCCHC10, ZCCHC8, ZDHHC13, ZDHHC14, ZDHHC23, ZFAND6, ZFP2, ZFP30, ZFP36,
ZFPL1, ZFR, ZFR2, ZMYM5, ZNF10, ZNF117, ZNF140, ZNF181, ZNF185, ZNF195, ZNF207, ZNF217, ZNF229, ZNF239, ZNF253, ZNF254, ZNF26, ZNF260, ZNF268, ZNF281, ZNF302, ZNF318, ZNF32, ZNF329, ZNF331,
ZNF347, ZNF354A, ZNF365, ZNF418, ZNF429, ZNF43, ZNF443, ZNF449, ZNF486, ZNF518B, ZNF525, ZNF532, ZNF544, ZNF546, ZNF568, ZNF569, ZNF570, ZNF582, ZNF585A, ZNF605, ZNF626, ZNF669, ZNF677, ZNF695, ZNF75A,
ZNF76, ZNF761, ZNF780A, ZNF780B, ZNF793, ZNF829, ZNF879, ZNF880, ZNHIT6, ZP3, ZSCAN23, ZSWIM8, ZUP1, ZWILCH, ZWINT

Study: GSE202434, GSE202438
